Organism: Homo sapiens
Source: Enrichr library LINCS L1000 Chem Pert
Set type: genes differentially expressed after treatment with a drug or compound
Resource: https://clue.io/

Up-regulated or higher (71):
- NNMT (nicotinamide N-methyltransferase)
- GOLGA8H (golgin A8 family member H)
- IRS2 (insulin receptor substrate 2)
- BAMBI (BMP and activin membrane bound inhibitor)
- SLC5A6 (solute carrier family 5 member 6)
- EGF (epidermal growth factor)
- GPX1 (glutathione peroxidase 1)
- SOX4 (SRY-box transcription factor 4)
- TM7SF2 (transmembrane 7 superfamily member 2)
- GPX4 (glutathione peroxidase 4)
- GSTP1 (glutathione S-transferase pi 1)
- YTHDF1 (YTH N6-methyladenosine RNA binding protein F1)
- GPNMB (glycoprotein nmb)
- DST (dystonin)
- EGFL6 (EGF like domain multiple 6)
- PCBP2 (poly(rC) binding protein 2)
- PTN (pleiotrophin)
- SYT1 (synaptotagmin 1)
- CREG1 (cellular repressor of E1A stimulated genes 1)
- TPD52L1 (TPD52 like 1)
- NEBL (nebulette)
- ATP9A (ATPase phospholipid transporting 9A)
- ANKRD36B (ankyrin repeat domain 36B)
- SPATA20 (spermatogenesis associated 20)
- RARRES2 (retinoic acid receptor responder 2)
- PIP5K1B (phosphatidylinositol-4-phosphate 5-kinase type 1 beta)
- FOXO4 (forkhead box O4)
- TPP1 (tripeptidyl peptidase 1)
- PAN2 (poly(A) specific ribonuclease subunit PAN2)
- GREM1 (gremlin 1, DAN family BMP antagonist)
- PHIP (PHIP subunit of CUL4-Ring ligase complex)
- C14orf132 (chromosome 14 open reading frame 132)
- HLA-DRB1 (major histocompatibility complex, class II, DR beta 1)
- PHGDH (phosphoglycerate dehydrogenase)
- ZBTB38 (zinc finger and BTB domain containing 38)
- C1S (complement C1s)
- GAS1 (growth arrest specific 1)
- IFRD2 (interferon related developmental regulator 2)
- CD74 (CD74 molecule)
- GBP2 (guanylate binding protein 2)
- PLD3 (phospholipase D family member 3)
- CPS1 (carbamoyl-phosphate synthase 1)
- LGALS3 (galectin 3)
- CYFIP2 (cytoplasmic FMR1 interacting protein 2)
- AKR1C3 (aldo-keto reductase family 1 member C3)
- IGLL3P (immunoglobulin lambda like polypeptide 3, pseudogene)
- SHC1 (SHC adaptor protein 1)
- KRT7 (keratin 7)
- MSRB2 (methionine sulfoxide reductase B2)
- LOC100272216
- HOXA10 (homeobox A10)
- SLC1A4 (solute carrier family 1 member 4)
- POSTN (periostin)
- PRODH (proline dehydrogenase 1)
- PLEKHJ1 (pleckstrin homology domain containing J1)
- SLC6A14 (solute carrier family 6 member 14)
- PILRB (paired immunoglobin like type 2 receptor beta)
- TMT1A (thiol methyltransferase 1A)
- SEMA5A (semaphorin 5A)
- CYP1B1 (cytochrome P450 family 1 subfamily B member 1)
- TRIM2 (tripartite motif containing 2)
- IGL (immunoglobulin lambda locus)
- HMG20B (high mobility group 20B)
- CARMIL1 (capping protein regulator and myosin 1 linker 1)
- GUSBP11 (GUSB pseudogene 11)
- CHMP6 (charged multivesicular body protein 6)
- JCHAIN (joining chain of multimeric IgA and IgM)
- PDE4B (phosphodiesterase 4B)
- COBL (cordon-bleu WH2 repeat protein)
- SLC2A4RG (SLC2A4 regulator)
- GOLGA8A (golgin A8 family member A)

Down-regulated or lower (92):
IER3, STAT3, PNP, TFRC, CD44, IGF1R, HRH1, GNL3L, TYRP1, PHLDA1, S100P, CD58, DFFA, ESRP1, FCGBP, RGCC, PLEKHB2, MGLL, SERPINE2, MUC4, KLK6, KRT1, AK4, SDC2, PHLDA2,
SERINC5, HOPX, ARHGDIB, KIT, CD200, CCT2, NT5E, RRP12, RBM3, SCEL, SRP72, GALNT7, NRIP3, HSP90AB1, CCR7, LCN2, GOT2, ANPEP, ZIC1, MALL, CXCL8, DNAJB6, CST6, KLK10, LYPLA1,
RDH11, ITGA6, MCAM, SST, KCTD12, NDP, SLC30A5, FGFBP1, LY75, UPP1, PRKCH, IL7R, LORICRIN, PLA2G2A, KRT10, SLC16A3, CA12, KLK11, TM4SF1, FOSL1, RASA1, ADORA2B, FLG, CXCL1, HSPA8,
F2RL1, NUP93, UTP14A, PLAT, ENC1, DLK1, TGFA, S100A7, BCAT1, FJX1, IGFBP2, S100A2, DKK1, ALDH1A3, CDH1, MAFF, ITGB5

Gene set: LJP007 HA1E 24H-tivozanib-10
